Organism: Homo sapiens
Source: Harmonizome dataset Tahoe Therapeutics Tahoe 100M Perturbation Atlas
Set type: drug perturbation
Association: gene-drug perturbation associations by differential expression of gene following drug perturbation
Measurement: gene expression by RNA-seq

Increased expression (100):
- HSP90B1 (heat shock protein 90 beta family member 1)
- MUC6 (mucin 6, oligomeric mucus/gel-forming (gene/pseudogene))
- VEGFA (vascular endothelial growth factor A)
- FTH1 (ferritin heavy chain 1)
- EZR (ezrin)
- LDHA (lactate dehydrogenase A)
- TXNIP (thioredoxin interacting protein)
- RPS6 (ribosomal protein S6)
- HSP90AB1 (heat shock protein 90 alpha family class B member 1)
- RPS19 (ribosomal protein S19)
- FTL (ferritin light chain)
- ESYT2 (extended synaptotagmin 2)
- MT2A (metallothionein 2A)
- LMO7 (LIM domain 7)
- P4HA1 (prolyl 4-hydroxylase subunit alpha 1)
- EEF2 (eukaryotic translation elongation factor 2)
- P4HB (prolyl 4-hydroxylase subunit beta)
- GOLGA4 (golgin A4)
- HNRNPA1 (heterogeneous nuclear ribonucleoprotein A1)
- FOS (Fos proto-oncogene, AP-1 transcription factor subunit)
- DSPP (dentin sialophosphoprotein)
- NDRG1 (N-myc downstream regulated 1)
- POTEF (POTE ankyrin domain family member F)
- ENO1 (enolase 1)
- RBPJ (recombination signal binding protein for immunoglobulin kappa J region)
- RNF145 (ring finger protein 145)
- PKM (pyruvate kinase M1/2)
- LOC112694756 (uncharaterized LOC112694756)
- KTN1 (kinectin 1)
- ANXA1 (annexin A1)
- AKAP9 (A-kinase anchoring protein 9)
- FAM13A (family with sequence similarity 13 member A)
- RPL3 (ribosomal protein L3)
- AFF1 (ALF transcription elongation factor 1)
- TTC3 (tetratricopeptide repeat domain 3)
- TMSB10 (thymosin beta 10)
- MUC5AC (mucin 5AC, oligomeric mucus/gel-forming)
- FHIP1A (FHF complex subunit HOOK interacting protein 1A)
- FAT1 (FAT atypical cadherin 1)
- TMF1 (TATA element modulatory factor 1)
- PHLDA1 (pleckstrin homology like domain family A member 1)
- ERO1A (endoplasmic reticulum oxidoreductase 1 alpha)
- PABPC1 (poly(A) binding protein cytoplasmic 1)
- LMNA (lamin A/C)
- HSP90AA1 (heat shock protein 90 alpha family class A member 1)
- KRT8 (keratin 8)
- FOSB (FosB proto-oncogene, AP-1 transcription factor subunit)
- RPL18 (ribosomal protein L18)
- HSPA8 (heat shock protein family A (Hsp70) member 8)
- MT1X (metallothionein 1X)
- EIF1 (eukaryotic translation initiation factor 1)
- TMC5 (transmembrane channel like 5)
- RPL36 (ribosomal protein L36)
- CALR (calreticulin)
- RPS4X (ribosomal protein S4 X-linked)
- WDR45B (WD repeat domain 45B)
- LOC102724023 (glutamine amidotransferase class 1 domain containing 3B)
- PCBP2 (poly(rC) binding protein 2)
- HSPD1 (heat shock protein family D (Hsp60) member 1)
- PER2 (period circadian regulator 2)
- PPP1R15A (protein phosphatase 1 regulatory subunit 15A)
- KIF5B (kinesin family member 5B)
- COPA (coat protein complex I subunit alpha)
- RPS27 (ribosomal protein S27)
- ZFP36 (ZFP36 zinc finger CCCH-type)
- RPL21 (ribosomal protein L21)
- UGCG (UDP-glucose ceramide glucosyltransferase)
- BRD4 (bromodomain containing 4)
- PPDPF (pancreatic progenitor cell differentiation and proliferation factor)
- UBE2R2 (ubiquitin conjugating enzyme E2 R2)
- KMT2E (lysine methyltransferase 2E (inactive))
- APLP2 (amyloid beta precursor like protein 2)
- RAB6A (RAB6A, member RAS oncogene family)
- SRRM1 (serine and arginine repetitive matrix 1)
- LGR4 (leucine rich repeat containing G protein-coupled receptor 4)
- NPM1 (nucleophosmin 1)
- UBA6 (ubiquitin like modifier activating enzyme 6)
- DNM2 (dynamin 2)
- ZFP36L1 (ZFP36 like 1 zinc finger CCCH-type)
- ANP32B (acidic nuclear phosphoprotein 32 family member B)
- HMGA1 (high mobility group AT-hook 1)
- IQGAP1 (IQ motif containing GTPase activating protein 1)
- TPM3 (tropomyosin 3)
- SLK (STE20 like kinase)
- ZNF292 (zinc finger protein 292)
- ITGB4 (integrin subunit beta 4)
- MATR3 (matrin 3)
- SRP54 (signal recognition particle 54)
- HYOU1 (hypoxia up-regulated 1)
- DDIT4 (DNA damage inducible transcript 4)
- KDM5B (lysine demethylase 5B)
- SOX9 (SRY-box transcription factor 9)
- CLCN3 (Cl-/H+ antiporter 3)
- YBX1 (Y-box binding protein 1)
- TSC22D1 (TSC22 domain family member 1)
- SON (SON DNA and RNA binding protein)
- UNC13B (unc-13 homolog B)
- LMAN1 (lectin, mannose binding 1)
- TSC22D2 (TSC22 domain family member 2)
- ERC2 (ELKS/RAB6-interacting/CAST family member 2)

Decreased expression (100):
NPSR1 CD55 VCL ATP1B1 NALF1 GMDS MYO1E GPHN AGAP1 CEMIP TPT1 ALCAM ANTXR2 SMYD3 IMMP2L PDE4D AHNAK FHIT PIGR SLC7A11 ONECUT3 LPP ANXA2 PATJ PDLIM5
SLC35F3 CCSER1 APBB2 PTPRB POF1B SLCO1B3-SLCO1B7 PRELID2 EXT1 FLNB GRIN2B TAS2R14 NRXN3 RPS24 MECOM SPTBN1 DIAPH2 RAB10 SLC5A3 RAD51B MAML3 MAML2 PITPNC1 GREB1L LAMA4 PARD3
MBNL1 EXOC4 SAMD5 MYO1D NFIA CUX1 ITPR2 ANKRD17 TRIM2 IER3 PTPRK KLF5 ZBTB20 PALLD MACF1 ANKRD10 DENND1A SNTB1 GPRC5A MBD5 HNRNPA2B1 B4GALNT3 PKP2 FRMD5 MYH14
CDC42BPA DLGAP1 SLC20A2 SLCO1B3 ETV6 CEACAM5 SAMD4A TBC1D5 AHCYL2 ARHGAP26 EPCAM EHBP1 OSBPL10 HNRNPH1 PARP4 MSI2 DLG1 MTAP ACTN4 NAALADL2 ANK3 FOXP1 USP53 PSD3 TRMT11

Gene list: CP21R7_LS 180
CP21R7 perturbation in LS 180 cell line (Tahoe Therapeutics)
